Organism: Homo sapiens
Source: Enrichr library LINCS L1000 Chem Pert
Set type: genes differentially expressed after treatment with a drug or compound
Resource: https://clue.io/

Up-regulated or higher (143):
- ABCC3 (ATP binding cassette subfamily C member 3)
- ACKR3 (atypical chemokine receptor 3)
- ADIRF (adipogenesis regulatory factor)
- AGRN (agrin)
- AHNAK (AHNAK nucleoprotein)
- AHNAK2 (AHNAK nucleoprotein 2)
- AKR1C2 (aldo-keto reductase family 1 member C2)
- ALCAM (activated leukocyte cell adhesion molecule)
- ALDH5A1 (aldehyde dehydrogenase 5 family member A1)
- ALOX5AP (arachidonate 5-lipoxygenase activating protein)
- ANKRD36B (ankyrin repeat domain 36B)
- ANXA4 (annexin A4)
- APLP2 (amyloid beta precursor like protein 2)
- APOD (apolipoprotein D)
- ARL6IP5 (ARF like GTPase 6 interacting protein 5)
- ATP8B1 (ATPase phospholipid transporting 8B1)
- ATP9A (ATPase phospholipid transporting 9A)
- ATRX (ATRX chromatin remodeler)
- BASP1 (brain abundant membrane attached signal protein 1)
- BBLN (bublin coiled coil protein)
- BNIP3L (BCL2 interacting protein 3 like)
- BTG1 (BTG anti-proliferation factor 1)
- C1RL (complement C1r subcomponent like)
- C1S (complement C1s)
- CALCOCO1 (calcium binding and coiled-coil domain 1)
- CAPN1 (calpain 1)
- CBLB (Cbl proto-oncogene B)
- CCNG2 (cyclin G2)
- CD59 (CD59 molecule (CD59 blood group))
- CD9 (CD9 molecule)
- CDC42BPA (CDC42 binding protein kinase alpha)
- CDK19 (cyclin dependent kinase 19)
- CFD (complement factor D)
- CLCA2 (chloride channel accessory 2)
- CP (ceruloplasmin)
- CTSD (cathepsin D)
- CYP4B1 (cytochrome P450 family 4 subfamily B member 1)
- DBN1 (drebrin 1)
- DCN (decorin)
- DIAPH2 (diaphanous related formin 2)
- DRAM1 (DNA damage regulated autophagy modulator 1)
- EGFR (epidermal growth factor receptor)
- F13A1 (coagulation factor XIII A chain)
- FABP4 (fatty acid binding protein 4)
- FAXDC2 (fatty acid hydroxylase domain containing 2)
- FBLN1 (fibulin 1)
- FBN1 (fibrillin 1)
- FEZ1 (fasciculation and elongation protein zeta 1)
- FOXN3 (forkhead box N3)
- FOXO4 (forkhead box O4)
- FSTL1 (follistatin like 1)
- FXR1 (FMR1 autosomal homolog 1)
- GAA (alpha glucosidase)
- GAS6 (growth arrest specific 6)
- GM2A (ganglioside GM2 activator)
- GPX4 (glutathione peroxidase 4)
- GRN (granulin precursor)
- GSN (gelsolin)
- GUSBP3 (GUSB pseudogene 3)
- HBB (hemoglobin subunit beta)
- HBP1 (HMG-box transcription factor 1)
- HLA-DQA1 (major histocompatibility complex, class II, DQ alpha 1)
- HLA-E (major histocompatibility complex, class I, E)
- ICAM1 (intercellular adhesion molecule 1)
- IDS (iduronate 2-sulfatase)
- IDUA (alpha-L-iduronidase)
- IFI6 (interferon alpha inducible protein 6)
- IFITM1 (interferon induced transmembrane protein 1)
- IGBP1 (immunoglobulin binding protein 1)
- IGFBP7 (insulin like growth factor binding protein 7)
- ITGA3 (integrin subunit alpha 3)
- ITGB2 (integrin subunit beta 2)
- ITGB4 (integrin subunit beta 4)
- ITGB5 (integrin subunit beta 5)
- JUP (junction plakoglobin)
- LAMP2 (lysosome associated membrane protein 2)
- LEPR (leptin receptor)
- LOC100272216
- LTBP1 (latent transforming growth factor beta binding protein 1)
- LTBP3 (latent transforming growth factor beta binding protein 3)
- LXN (latexin)
- MET (MET proto-oncogene, receptor tyrosine kinase)
- MGLL (monoglyceride lipase)
- MSLN (mesothelin)
- MUC1 (mucin 1, cell surface associated)
- NOP53 (NOP53 ribosome biogenesis factor)
- NPIPB3 (nuclear pore complex interacting protein family member B3)
- NT5E (5'-nucleotidase ecto)
- OPTN (optineurin)
- ORAI3 (ORAI calcium release-activated calcium modulator 3)
- OSMR (oncostatin M receptor)
- PBXIP1 (PBX homeobox interacting protein 1)
- PDGFC (platelet derived growth factor C)
- PNRC1 (proline rich nuclear receptor coactivator 1)
- POLD4 (DNA polymerase delta 4, accessory subunit)
- PPL (periplakin)
- PTPRE (protein tyrosine phosphatase receptor type E)
- PYCARD (PYD and CARD domain containing)
- RABAC1 (Rab acceptor 1)
- RARRES1 (retinoic acid receptor responder 1)
- RASSF2 (Ras association domain family member 2)
- RBKS (ribokinase)
- RFX5 (regulatory factor X5)
- RNASET2 (ribonuclease T2)
- RNF44 (ring finger protein 44)
- RPL31 (ribosomal protein L31)
- RTN2 (reticulon 2)
- SAT1 (spermidine/spermine N1-acetyltransferase 1)
- SCNN1A (sodium channel epithelial 1 subunit alpha)
- SEL1L3 (SEL1L family member 3)
- SELENOP (selenoprotein P)
- SEMA3C (semaphorin 3C)
- SFTPA2 (surfactant protein A2)
- SH3BGRL (SH3 domain binding glutamate rich protein like)
- SLC14A1 (solute carrier family 14 member 1 (Kidd blood group))
- SLC1A1 (solute carrier family 1 member 1)
- SOD2 (superoxide dismutase 2)
- SOX4 (SRY-box transcription factor 4)
- SPATA20 (spermatogenesis associated 20)
- SSH3 (slingshot protein phosphatase 3)
- ST6GALNAC2 (ST6 N-acetylgalactosaminide alpha-2,6-sialyltransferase 2)
- TCEAL4 (transcription elongation factor A like 4)
- TFPI (tissue factor pathway inhibitor)
- TFPI2 (tissue factor pathway inhibitor 2)
- TGM2 (transglutaminase 2)
- TIMP2 (TIMP metallopeptidase inhibitor 2)
- TNFAIP2 (TNF alpha induced protein 2)
- TNIP1 (TNFAIP3 interacting protein 1)
- TNS3 (tensin 3)
- TPP1 (tripeptidyl peptidase 1)
- TRIM22 (tripartite motif containing 22)
- TRIM29 (tripartite motif containing 29)
- TRIM8 (tripartite motif containing 8)
- TSC22D3 (TSC22 domain family member 3)
- TXNIP (thioredoxin interacting protein)
- VAT1 (vesicle amine transport 1)
- VCAM1 (vascular cell adhesion molecule 1)
- VCAN (versican)
- VNN1 (vanin 1)
- VPS13B (vacuolar protein sorting 13 homolog B)
- WDR45 (WD repeat domain 45)
- YPEL5 (yippee like 5)
- ZNF451 (zinc finger protein 451)

Down-regulated or lower (104):
- PHGDH (phosphoglycerate dehydrogenase)
- LSM5 (LSM5 homolog, U6 small nuclear RNA and mRNA degradation associated)
- SNRPB (small nuclear ribonucleoprotein polypeptides B and B1)
- CDC6 (cell division cycle 6)
- SORD (sorbitol dehydrogenase)
- PSPH (phosphoserine phosphatase)
- NPY (neuropeptide Y)
- BLMH (bleomycin hydrolase)
- CDCA3 (cell division cycle associated 3)
- SUV39H1 (SUV39H1 histone lysine methyltransferase)
- FOSL1 (FOS like 1, AP-1 transcription factor subunit)
- MYBL2 (MYB proto-oncogene like 2)
- MCM10 (minichromosome maintenance 10 replication initiation factor)
- SCML1 (Scm polycomb group protein like 1)
- CENPN (centromere protein N)
- DDX39A (DExD-box helicase 39A)
- AURKA (aurora kinase A)
- CCNE2 (cyclin E2)
- DBF4 (DBF4-CDC7 kinase regulatory subunit)
- AURKB (aurora kinase B)
- SDF2L1 (stromal cell derived factor 2 like 1)
- NCAPG2 (non-SMC condensin II complex subunit G2)
- CDKN3 (cyclin dependent kinase inhibitor 3)
- CKS2 (CDC28 protein kinase regulatory subunit 2)
- WARS1 (tryptophanyl-tRNA synthetase 1)
- ZWINT (ZW10 interacting kinetochore protein)
- FGFR3 (fibroblast growth factor receptor 3)
- IFRD1 (interferon related developmental regulator 1)
- MALL (mal, T cell differentiation protein like)
- CENPU (centromere protein U)
- RFC2 (replication factor C subunit 2)
- SPDL1 (spindle apparatus coiled-coil protein 1)
- TRA2B (transformer 2 beta homolog)
- MMP3 (matrix metallopeptidase 3)
- RFC3 (replication factor C subunit 3)
- IMPA2 (inositol monophosphatase 2)
- EXO1 (exonuclease 1)
- EZH2 (enhancer of zeste 2 polycomb repressive complex 2 subunit)
- MAK16 (MAK16 homolog)
- UBE2S (ubiquitin conjugating enzyme E2 S)
- MCM4 (minichromosome maintenance complex component 4)
- GINS2 (GINS complex subunit 2)
- MKI67 (marker of proliferation Ki-67)
- TMPO (thymopoietin)
- DTL (denticleless E3 ubiquitin protein ligase adapter)
- GGCT (gamma-glutamylcyclotransferase)
- TPX2 (TPX2 microtubule nucleation factor)
- TACC3 (transforming acidic coiled-coil containing protein 3)
- DEPDC1 (DEP domain containing 1)
- GINS1 (GINS complex subunit 1)
- NOP56 (NOP56 ribonucleoprotein)
- MOCS2 (molybdenum cofactor synthesis 2)
- UCHL5 (ubiquitin C-terminal hydrolase L5)
- CDC25A (cell division cycle 25A)
- CEP55 (centrosomal protein 55)
- FOXM1 (forkhead box M1)
- POLE2 (DNA polymerase epsilon 2, accessory subunit)
- DLGAP5 (DLG associated protein 5)
- CCNF (cyclin F)
- CENPA (centromere protein A)
- PARP2 (poly(ADP-ribose) polymerase 2)
- PLK1 (polo like kinase 1)
- PSAT1 (phosphoserine aminotransferase 1)
- PARP1 (poly(ADP-ribose) polymerase 1)
- ANP32E (acidic nuclear phosphoprotein 32 family member E)
- SPC25 (SPC25 component of NDC80 kinetochore complex)
- SRM (spermidine synthase)
- POLR3K (RNA polymerase III subunit K)
- LBR (lamin B receptor)
- HAT1 (histone acetyltransferase 1)
- HJURP (Holliday junction recognition protein)
- NCAPG (non-SMC condensin I complex subunit G)
- SLC25A46 (solute carrier family 25 member 46)
- RPA3 (replication protein A3)
- KIF20A (kinesin family member 20A)
- GBP1 (guanylate binding protein 1)
- TRIP13 (thyroid hormone receptor interactor 13)
- BIRC5 (baculoviral IAP repeat containing 5)
- TIPIN (TIMELESS interacting protein)
- PBK (PDZ binding kinase)
- GAL (galanin and GMAP prepropeptide)
- CCNA2 (cyclin A2)
- H4C3 (H4 clustered histone 3)
- PHLDA1 (pleckstrin homology like domain family A member 1)
- FEN1 (flap structure-specific endonuclease 1)
- REG3A (regenerating family member 3 alpha)
- CDC20 (cell division cycle 20)
- HMGB2 (high mobility group box 2)
- EIF1AX (eukaryotic translation initiation factor 1A X-linked)
- IFRD2 (interferon related developmental regulator 2)
- CEACAM1 (CEA cell adhesion molecule 1)
- MAD2L1 (mitotic arrest deficient 2 like 1)
- SKP2 (S-phase kinase associated protein 2)
- MELK (maternal embryonic leucine zipper kinase)
- IL13RA2 (interleukin 13 receptor subunit alpha 2)
- ASF1B (anti-silencing function 1B histone chaperone)
- FASTKD5 (FASTK mitochondrial RNA regulator 5)
- RRM1 (ribonucleotide reductase catalytic subunit M1)
- CDCA8 (cell division cycle associated 8)
- CDK1 (cyclin dependent kinase 1)
- GCH1 (GTP cyclohydrolase 1)
- RRM2 (ribonucleotide reductase regulatory subunit M2)
- BAG2 (BAG cochaperone 2)
- ZDHHC6 (zDHHC palmitoyltransferase 6)

Gene set: LJP006 MCF10A 24H-PI-103-1.11
